Organism: Homo sapiens
Source: Harmonizome dataset DeepCoverMOA Drug Mechanisms of Action
Set type: drug perturbation
Association: gene-small molecule associations by differential expression of gene following small molecule perturbation
Measurement: protein expression by mass spectrometry

High expression (99):
GREB1, CYP1A1, HINFP, CFAP57, TBX3, METTL22, FGB, USH2A, CTDNEP1, PSEN2, SLC16A6, DNAH6, HAS3, GATA2, MET, ALDH1A1, CADPS2, COMMD8, CYP24A1, DHRS3, DLG1, ROBO3, HGH1, SLC6A8, LYRM1,
TNFRSF21, MT2A, ATG13, MAGEA6, ZNF91, RPS26P11, ZNF302, PEX5, CDON, RPS21, NR3C1, GMDS, ZDHHC23, RPS26, SLC3A2, SPCS1, ZNF548, DST, GPRC5A, FAM20C, CD274, MAGEE1, SNRPD1, KLHL22, YBX3,
NIPA2, XBP1, MIDN, RPL36AL, NR4A1, CCNF, CCDC14, NABP2, BCL2L12, CLK1, TMUB2, VWA1, CHAC1, TFPI, PROSER2, ZNF616, NRIP1, ZNF174, RPL32, RDH10, STX1A, SOX7, ZNF503, EIF2B4, NECTIN3,
DMAC2L, IFITM3, DONSON, MAT1A, HNRNPU, KDM4D, B2M, HLA-E, CHMP3, ZNF551, MIF4GD, HERPUD1, ALDH1A3, ELOC, KSR2, MT-ND5, FSTL3, STOML1, SLC39A14, ID1, DENND4B, ZNF268, ZFP37, TLR9

Low expression (99):
ZKSCAN2 ANKRD24 TOP2B CBFA2T2 TIAM2 ITGB8 MSMO1 TOMM5 SAXO6 SBSN CLDN3 C14orf93 LRP10 HMGCR RNF115 NOTCH3 PLEKHH2 DNAJB2 S100A6 MFSD8 MEST DNAJC14 RPLP1 GPC4 SLC41A2
MYL3 DUSP6 CCDC57 RASSF7 STYK1 CALM2 DNAH5 NAA38 IRF9 RPLP2 BID TRAK1 SLC38A2 RGP1 NR1D2 IFRD1 IER3IP1 ACTBL2 DES TP53 AZGP1 MERTK CLTB RNF4 MICOS10
STING1 GLRX5 NLRP1 ANKH H4C1 RUSC2 DOCK11 CCDC158 CELSR2 SMO APOE HECW1 TOP2A EMP3 TIPE1 ARFGEF3 PRSS23 CSNK2B DPYD PCSK9 CLTA FBXO17 CCDC102A RPL34 LIME1
CAPZB LPIN1 DUSP5 AHR ZNF652 SQLE COXFA4 MTFR1L MIEN1 BRWD3 MXRA7 KLHL5 SLC35F3 TTC39A SERPINE1 CIAO2B AURKAIP1 RHOQ PARD6A POLR2L AKT1S1 FDFT1 HMGCS1 DOHH

Gene set: JNJ-38877605
Link: https://pubchem.ncbi.nlm.nih.gov/compound/46911863
